Organism: Homo sapiens
Source: Harmonizome dataset LINCS L1000 CMAP Chemical Perturbation Consensus Signatures
Set type: small molecule perturbation
Association: gene-small molecule associations by differential expression of gene following small molecule perturbation
Measurement: gene expression by L1000 assay

Increased expression (11):
SYNGR3, SIRT3, GTPBP4, XPNPEP1, ATP2A2, TMPRSS11D, ACTN2, TLL2, RPL4, RPGR, LINC00652

Decreased expression (17):
ZDHHC6, DNAJA3, WDR7, AKAP12, FAM50B, POLG2, TM9SF3, DPYS, FGL2, ASPA, DPYD, ABCA6, CYP2R1, CHN2, PARP2, PLA2G5, KAT6B

Set: BRD-K13759728
